Organism: Homo sapiens
Source: Enrichr library LINCS L1000 Chem Pert
Set type: genes differentially expressed after treatment with a drug or compound
Resource: https://clue.io/

Up-regulated or higher (79):
ABCA4, ADAM10, ADCY2, ADH5, AKT1, ALDH18A1, ANP32A, AP2S1, AP3D1, APOE, ASRGL1, ATP11A, ATXN10, BIRC2, C11orf71, CBLL1, CCL25, CD3E, CD40, CDH3, CEP76, CORT, COTL1, CPD, CROCC,
CRTC3, CRY2, CYP2J2, CYP2W1, DBH, DYNC2LI1, DYRK1A, EIF3M, ELK1, EPOR, EPS8L1, FAIM, FBXL12, FLJ42627, GABRB3, GADD45B, GRID2, GRN, GTF2H3, HEY1, HIGD2A, HSD17B11, ITGA10, JPT2, KIF5C,
MAGOHB, MAIP1, MNAT1, MPIG6B, NKAPD1, NOS3, NOSIP, NQO2, PAX4, PLCE1, PLXNA1, PTK2B, PTN, RBM15B, RFPL2, RFX1, RFX5, RHOV, RIMS2, RNASEH2A, RRP8, SIRT3, SLC27A3, SNCA, SOX11,
TAF4, UBE2C, UBQLN2, VWA7

Down-regulated or lower (32):
ABHD2, AMDHD2, ARHGAP15, ASGR1, BHLHE40, CASP3, CBFA2T2, CD86, CDC42BPA, CHRNG, DAXX, DDX3X, DNMBP, EGFR, EML3, EPB41L1, HLA-DMA, HNRNPH2, IMPG1, INHBE, KIFBP, LINC01565, MAPKAPK2, MROH9, NUS1P3,
ODR4, OXCT1, P4HA2, RECK, SNHG20, STAT5B, ZNF862

Gene list: CPC007 PC3 6H-BRD-K05153001-10.0
